CPC010 MCF7 24H-wortmannin-10.0
Homo sapiens, Enrichr library LINCS L1000 Chem Pert

Set type: genes differentially expressed after treatment with a drug or compound
Resource: https://clue.io/

Up-regulated or higher (56):
ABCA5, ACAA2, ADAMTS7, ADCY2, ADD3, ADRA2A, AGK, AK2, ALG12, ALPL, ANKMY1, ARHGAP19, ARID5B, ARPC4, ARRB2, ASF1B, ATP2B1, B9D2, C11orf71, C6orf62, CALU, CAPN1, CAPRIN1, CASP10, CAV2,
CCDC59, CCNA2, CCR9, COX7A2, COX7B, CUL9, DUSP14, DUSP22, EBP, EGOT, EXD3, EYA2, FBXO11, FDFT1, GGCX, GP9, GPATCH8, HFE, HTRA2, KLK3, LAP3, MYLK, NPRL3, NRXN2, OR10J1,
PDLIM2, PRCP, PTPRF, TIPARP, ZWILCH, ZWINT

Down-regulated or lower (59):
RPN1 GLYR1 GPX7 FADS3 GRIA3 APOL5 FAT1 IL6ST NAXD TRAM2 CDC16 DUSP3 ADCY1 ELMO1 ARHGAP26 ANKLE2 ANKRD12 APAF1 STAT5B APOL3 ENOPH1 CENPA WASHC3 MYL9 CAPN11
BCL6 CLCNKB FAM193B SNCA GABRG2 DYNLT3 GFI1B AP4S1 IPO13 RFC2 TFDP1 AMH TEDC2 XPNPEP1 RNMT ALOX12 KCNJ12 ALOX12B LAGE3 ANKRA2 NENF ANKRD36BP2 INPP1 ARSB TIMM17B
ADAM5 STUB1 TBC1D31 DNAJC1 ANXA3 CES3 HROB HAGH ACTB
